Organism: Homo sapiens
Source: CM4AI KOLF21J CRISPRi Gene Perturbation Atlas, Harmonizome

Up-regulated genes (268):
ABCB11, ACE, ACTN3, ADIRF, ADRA1D, AGAP2, AGBL1, ALKBH7, ALX3, ANKRD63, APMAP, APOL6, AQP5, ARHGAP20, ARHGDIG, ARSF, ASB9, B3GNT3, BAIAP3, BARX1, BCL9, BRDT, BRICD5, C10orf53, C19orf38,
C5orf46, CACNA2D4, CASC3, CCDC125, CCDC38, CCNA1, CD63, CDC20B, CDS2, CEACAM8, CEND1, CES5A, CHRFAM7A, CITED1, CLCNKB, CLDN34, CLIC5, CLK3, COL20A1, COX7A1, CRELD2, CRIP2, CRLF1, CRYBB2, CXXC5,
CYGB, CYP26A1, CYP4B1, DAPL1, DCTN6, DEAF1, DHX38, DNAAF11, DNAI2, DNAJC5B, DPEP2, DYNLT2, ECM2, EGFLAM, EMP3, ENPP4, EOLA1, EPDR1, EPHA3, EPS8L3, ERFE, ERFL, ESAM, ESPNL, EXTL1,
FADS6, FAM107A, FAM131C, FBXL22, FBXO40, FER1L6, FERMT3, FITM2, FN3KRP, FOLR1, GALR3, GBX1, GBX2, GIMAP4, GIP, GLT6D1, GMNC, GNA15, GPR26, GPRASP3, GRXCR2, H3C14, HCFC1R1, HEMK1, HEY1,
HGD, HIC1, HMX1, HOMER2, HTR3B, HTR4, HTR6, IGFL3, IL16, IMP3, ITGA11, ITGAD, ITIH6, JPH2, KBTBD4, KCNK9, KCTD19, KCTD2, KIAA0319, KLF12, KLF2, KLHL10, KLK4, KLLN, LAMTOR5,
LILRB4, LINC02798, LOC124906010, LRRC31, LTC4S, LYZL1, MAB21L1, MAGEA4, MAGIX, MARCHF9, MAT1A, MCOLN3, MED11, MFGE8, MGAT1, MRGBP, MRGPRX2, MROH1, MRPL13, MSMO1, MST1, MYBPC1, MYL3, MYO7A, NALCN,
NANOS2, NDUFB10, NEURL2, NOS2, NPIPB4, NUTM1, NWD2, OLIG1, OR2A42, OR2AG2, OR56A4, OVOL3, PARP3, PCDH8, PCDHA13, PCDHB10, PCDHB9, PDE1B, PDIA6, PIAS3, PKN1, PLAAT4, PLEKHG7, PLGLB1, PLIN1,
PLIN5, PNMA8B, PPP1R14B, PPP1R3C, PRELP, PRR35, PRR4, PRSS27, PRTN3, PSTPIP1, PTGFR, RAB37, RASL10A, RASSF10, RBM20, RFPL2, RGS4, RIBC2, RLN1, RNASE11, RP1, RPE, RPN2, RPS15, RSPO3,
S100A1, S100Z, SBK2, SCUBE2, SCUBE3, SDR16C5, SERINC1, SERPINB3, SFTPD, SFXN3, SKI, SLC22A9, SLC26A4, SLC26A7, SLC30A10, SLC39A13, SLC51B, SLC7A5, SNX31, SOX10, SPCS2, SPDYE6, SPNS2, SSRP1, STRIT1,
SUMO4, SUPV3L1, SUSD2, SUV39H1, TAMALIN, TAPBPL, TBC1D10C, TBX20, TEDC1, TEX53, TG, TGOLN2, THSD8, TIMD4, TMEM196, TMEM38A, TMEM9B, TMPRSS11E, TMPRSS12, TMPRSS3, TNFRSF13C, TNFRSF4, TNFSF4, TNNC2, TNS2,
TPP2, TRAF4, TRIML1, TSPAN18, TTC9B, TUBB8, UGT3A2, UPK1A, WEE2, WFDC10B, YWHAG, ZBTB42, ZC3HC1, ZNF285, ZNF502, ZNF740, ZNF792, ZW10

Silenced gene: SRP54
